Organism: Homo sapiens
Source: Harmonizome dataset CMAP Signatures of Differentially Expressed Genes for Small Molecules
Set type: small molecule perturbation
Association: gene-small molecule associations by differential expression of gene following small molecule perturbation
Measurement: gene expression by microarray

Increased expression (100):
ABCB4, ACSL1, ADORA3, AGFG2, ALDH3A1, AP1G2, AREG, ARHGAP35, ATP9B, BIN1, BLTP1, BMERB1, CAV2, CCL20, CCSER2, CD163, CLCN4, DENND2A, DIAPH2, DLC1, DMTN, DUSP1, DUSP4, ENTPD5, EPHA4,
FAS, FHL1, FKBP5, FLT3, FUS, GABBR2, GAD2, GNG4, GOSR2, GRPR, H2AC17, HAB1, IDS, IGFBP5, IL1R2, IL27RA, ING4, KLF9, MANSC1, MAP3K12, MMP13, MTARC1, MTSS1, MX1, NBEA,
NOL3, NUDT11, OLAH, OR1G1, PCSK6, PDLIM5, PDLIM7, PER1, PLEKHS1, PLSCR3, PLXNC1, PRKCZ, PSTPIP2, PTCH1, PYY2, RAB11FIP5, RDH5, RHOB, RHOH, SAMSN1, SDC2, SENP7, SERPINE1, SFTPB, SH3TC1,
SIGLEC7, SIGLEC8, SIRT5, SMARCA2, SMURF1, SOCS1, SPTLC2, SRC, STARD13, TBC1D16, TBC1D2, TCL6, THBS1, TMEM39A, TMT1A, TNFRSF12A, TPST1, TRD, TSC22D3, TYMP, UPP1, UTP14A, ZBTB16, ZBTB20, ZNF442

Decreased expression (98):
PKIG, ADAP2, MYOC, CTRL, USB1, CTC1, ARHGEF26, DNAH17, RNF39, CCL2, CYP17A1, PIP, TAF13, GNG3, MAGEF1, IPPK, GAA, KLF1, MUL1, DYNC2H1, MYO1E, ANKFY1, AGPAT3, COQ6, FGGY,
PLA2G15, GCH1, TRMT61A, RAB23, CLEC2D, PIPOX, SOX12, TEDC2, TWSG1, ALKBH4, EDAR, PAK1, SMPD2, GRAMD1B, AP4M1, TXLNG, ATG10, DDX43, KAT2A, ALS2CL, CCDC92, ZNF480, SIL1, LATS1, IGFALS,
CROT, NEUROD4, CHML, GNG11, TEC, H2AC13, ATAT1, PTPN4, SYNJ2BP, SNX15, CLCF1, SH3GLB2, MRNIP, FUZ, H2BC15, KIAA0753, VEGFC, ANKRD13C-DT, LTBP3, KANSL1L, DNAJA4, MYBPH, GABPA, MAP4K2, POTEKP,
SEMA3G, POLR3F, ZC3H12A, KRT81, PRMT7, PGP, REEP4, PIK3C2B, RAPGEFL1, MRAS, MPZ, POM121L2, TAS2R10, HAMP, RNF122, CA5BP1, ME3, IFT81, LIME1, UNC119, BTBD18, LNPEP, KHDRBS2

Gene list: alclometasone-2532
